Gene set: CPC019 A549 24H-BRD-K30849099-10.0
Species: Homo sapiens
Database: Enrichr library LINCS L1000 Chem Pert
Set type: genes differentially expressed after treatment with a drug or compound
Resource: https://clue.io/

Up-regulated or higher (90):
COL1A1, INPP1, LHX1, FAM149B1, PGRMC1, EPOR, PRDM4, ARHGEF17, QKI, PRPF18, HMGCR, HLTF, AMELY, MAP2K2, CCDC106, HUS1, KIF22, HEBP1, BTD, NRXN2, PRDM1, PTCD1, B4GALT7, PSMB5, ITGA4,
DLEC1, CCL18, ATG9A, PDPK1, SEC63, GDF10, ARHGAP28, COPZ1, ATP1B1, PTMA, P4HA2, BRD3OS, APBA1, CYP51A1, ARID4B, IVD, ALDOC, BMP7, DOCK6, NSUN6, KBTBD2, NBR1, DMWD, LAMA2, CLDN15,
GAPDH, CCHCR1, ACAT2, SH3BP5, HUNK, ACAA2, CYP4A11, CD3G, AGPAT1, ABI2, NCR3, AP1M2, RARB, HTR5A, DCAF7, LAMB4, MTMR7, C1orf35, BAHCC1, ATXN10, MEIS3P1, CFLAR, SNAP25, BMP10, PHKB,
UBE3C, CBFA2T2, ARHGAP33, MRPS16, CXCR1, CREB3L1, CUL5, CRLF1, STMN1, EMC7, C2CD2, DUT, HLF, TAOK2, GULP1

Down-regulated or lower (77):
ABCC3, ABHD2, ACO2, ACTB, ADCY2, AK2, APBB2, APEH, ARHGAP33, ARID1A, ASPH, ATF4, ATP2A3, ATRX, ATXN7L1, B3GALT1, BABAM2, BLK, BMP8A, BNC2, BTNL2, C14orf93, C1orf56, CASKIN2, CCDC92,
CCL18, CD93, CDK13, CDKN1A, CEP85, CES3, CHERP, CLN3, CRB1, DDB1, DHRS12, DUSP3, EGOT, EPB41L1, ERG, ETHE1, FMO2, FMR1, FUBP1, GABRA4, GAPDH, GNA11, GOLPH3L, GRB14, HBB,
HDGFL3, HHEX, IL16, ISG20L2, ITGB5, KAZN, KRT12, MEST, MYL9, PGM1, PLSCR1, PMAIP1, PPID, PPP4C, PROS1, PSMA7, PSORS1C2, PTPN13, RASA1, SHB, ST8SIA3, STAMBP, TDRD3, TM9SF3, USP14,
USP6NL, ZWINT
